Gene list: BRD-K16478699_PLX-4720_HEPG2_24_h_1.11_um
Species: Homo sapiens
Database: Harmonizome dataset LINCS L1000 CMAP Signatures of Differentially Expressed Genes for Small Molecules
Set type: small molecule perturbation
Association: gene-small molecule associations by differential expression of gene following small molecule perturbation
Measurement: gene expression by L1000 assay

Increased expression (79):
LRP10, CAPN2, KRT19, ZYX, IER3, TOMM34, SOX4, CRISP3, PPFIBP1, ACTN1, CEACAM6, GPRC5A, CFLAR, MGLL, JMJD6, SLC5A3, FN1, PHLDA1, CD9, CDA, STK17B, FHL2, NQO1, TFPI, WWTR1,
AREG, THBS1, INPP1, NT5E, TGFA, FOSL1, STK17A, STEAP1, OSBPL3, GLRX, PFKP, GCNT3, EDN1, EGR1, DUSP6, SERPINE1, TRIB1, DUSP5, MAFF, RGCC, PHLDA2, SH3BGRL3, CXCL8, ENO2, PMAIP1,
JAG1, EPHA2, CCN2, LGALS8, NOS3, NR2F2, TACSTD2, 1060P11.3, ITGA5, TM4SF1, AQP3, MMP7, AKAP12, KRT18, TGFBR2, S100P, S100A6, LPXN, SLC35F2, ITGB5, F2RL1, MBNL1, SPTAN1, CCN1, PLAUR,
CEACAM1, TPM4, EGFR, NRP1

Decreased expression (62):
AQP4, TMSB15A, EIF5A, FASN, HMOX1, DDIT4, IGHM, SCD, IDH1, HMGCS1, S100A7, SKP2, PTN, SERPINA1, GPM6B, GLUL, ADRB2, CENPA, GJA1, IFI27, SLC5A6, COL3A1, GSTA4, CD40, MSMO1,
CCNB2, CADM1, CEP15, FADS2, PI3, FDFT1, TLE1, SPARCL1, CLU, TMT1A, TMEM97, DMD, GOLGA8H, GATA3, GATM, ASS1, PDLIM1, CD99, IFIT1, NFKBIA, RAD23B, CYB5A, COL1A2, P3H2, CXCL14,
CHAC1, GREB1, ENPP2, SCGB1D2, GYG2, ID1, POLR2E, EBP, CEBPA, RARRES2, C1S, DUT
